Organism: Homo sapiens
Source: Enrichr library LINCS L1000 Chem Pert
Set type: genes differentially expressed after treatment with a drug or compound
Resource: https://clue.io/

Up-regulated or higher (16):
ACSF2, ADCK2, ADD3, ATF1, BNIP3, CTTN, GAPDH, HLA-DRA, HMOX1, LOC644450, NFIB, NPM1, NRG1, NUSAP1, PRDX6, SHTN1

Down-regulated or lower (4):
ASIC2, CCND2, EPRS1, REX1BD

Gene list: CPC001 VCAP 24H-ly 320135-10.0
